Gene list: Markers Of CA1 Field In Hippocampal Formation PMID22996553
Species: Homo sapiens
Database: Enrichr library HDSigDB Human 2021
Study: PMID:22996553
Set type: gene signatures collected for Huntington's disease research
Resource: https://www.hdinhd.org/

Genes (60):
ADORA2B AKAP5 ARHGDIB ARID5A BIN2 CADPS2 CLIC6 CNN1 COL1A1 COL24A1 COL5A2 CPVL DDN DPYS EGFL6 EPB41L4A FIBCD1 FNDC1 GASK1B HBG1 HBG2 HTR2A KIAA1217 KL KLHL14
KLHL4 LIPC MAN1A1 MARCHF1 MCTP2 MET MPPED1 MYO16 NEXN NIBAN1 PCP4L1 PI15 POU3F1 PRKCB PRSS12 PTTG1 PTTG2 PTTG3P RPRML RUFY4 SAMD14 SATB2 SH2D1B SHISA2 SKA3
SOX11 STAT4 SYNPO2 THSD4 TK1 TOPAZ1 TPBG TRIM6 TULP1 WDR86
